Set: Carbamazepine_NCI-H460
Species: Homo sapiens
Database: Harmonizome dataset Tahoe Therapeutics Tahoe 100M Perturbation Atlas
Description: Carbamazepine perturbation in NCI-H460 cell line (Tahoe Therapeutics)
Set type: drug perturbation
Association: gene-drug perturbation associations by differential expression of gene following drug perturbation
Measurement: gene expression by RNA-seq

Increased expression (100):
FN1, MCL1, CD55, NAMPT, MYOF, EFNA5, GDA, EPB41L3, SPTBN1, RASSF8, PSD3, ERRFI1, LIMCH1, ELL2, KYNU, CANX, SLC2A3, PABPC1, SOD2, TRIO, IGFBP3, PM20D1, FLNB, LAMC1, PDE10A,
DYNC1H1, EEF2, NPAS2, TNFAIP3, ZC3HAV1, CDH11, SPAG9, DGKD, ESYT2, CRIM1, ITPRID2, CXCL8, AGAP1, ASPH, HSP90AB1, PDLIM5, PCBP3, SAMD4A, HSPA5, ABL2, PDGFA, DST, SCD, SRGAP1, PYGL,
FNDC3B, ZEB2, TBC1D8, SLC38A2, DDIT4, DOCK4, LAMB1, ZC3H11A, HSP90B1, HNRNPA1, FLNA, PGK1, OGA, TBXT, INHBA, SMOC1, TGFBI, BASP1, STC2, IGF1R, TGFBR1, TMX4, CD109, LAMA1, MGAT5,
GPRC5A, NPM1, APLP2, DNER, SERPINB2, EZR, FNDC3A, FMNL2, DCBLD2, ARRDC3, MYH9, NCOR2, KMT2C, NR4A1, STC1, TM4SF1, TNIP1, HDLBP, ATP2B1, PRKAR1A, HERC4, MSN, PJA2, CSNK1A1, IQGAP1

Decreased expression (100):
- RPS6 (ribosomal protein S6)
- GAPDH (glyceraldehyde-3-phosphate dehydrogenase)
- RPLP1 (ribosomal protein lateral stalk subunit P1)
- TMSB10 (thymosin beta 10)
- HSP90AA1 (heat shock protein 90 alpha family class A member 1)
- RPS8 (ribosomal protein S8)
- RPL37A (ribosomal protein L37a)
- PTMA (prothymosin alpha)
- TPT1 (tumor protein, translationally-controlled 1)
- RPL35A (ribosomal protein L35a)
- FTL (ferritin light chain)
- RPL23 (ribosomal protein L23)
- RPL31 (ribosomal protein L31)
- RPL26 (ribosomal protein L26)
- RPS24 (ribosomal protein S24)
- RPL12 (ribosomal protein L12)
- RPS12 (ribosomal protein S12)
- RPS19 (ribosomal protein S19)
- RPL9 (ribosomal protein L9)
- RPL34 (ribosomal protein L34)
- MT2A (metallothionein 2A)
- PDE4D (phosphodiesterase 4D)
- RPL11 (ribosomal protein L11)
- RPS29 (ribosomal protein S29)
- RPL36 (ribosomal protein L36)
- RPS3 (ribosomal protein S3)
- RPL37 (ribosomal protein L37)
- RPL19 (ribosomal protein L19)
- RPLP2 (ribosomal protein lateral stalk subunit P2)
- NALF1 (NALCN channel auxiliary factor 1)
- RPS25 (ribosomal protein S25)
- RPS27 (ribosomal protein S27)
- RPS27A (ribosomal protein S27a)
- RPS14 (ribosomal protein S14)
- RPLP0 (ribosomal protein lateral stalk subunit P0)
- ACTG1 (actin gamma 1)
- RPS13 (ribosomal protein S13)
- RPS17 (ribosomal protein S17)
- RPL7A (ribosomal protein L7a)
- RPL17-C18orf32 (RPL17-C18orf32 readthrough)
- RPL35 (ribosomal protein L35)
- RPL27 (ribosomal protein L27)
- RPS23 (ribosomal protein S23)
- DPP10 (dipeptidyl peptidase like 10)
- RPS16 (ribosomal protein S16)
- ATP5F1E (ATP synthase F1 subunit epsilon)
- RPL36A (ribosomal protein L36a)
- RPL38 (ribosomal protein L38)
- RPL28 (ribosomal protein L28)
- WSB1 (WD repeat and SOCS box containing 1)
- RPS20 (ribosomal protein S20)
- HLA-B (major histocompatibility complex, class I, B)
- RPS21 (ribosomal protein S21)
- CALM1 (calmodulin 1)
- POTEF (POTE ankyrin domain family member F)
- RPL5 (ribosomal protein L5)
- RACK1 (receptor for activated C kinase 1)
- SMYD3 (SET and MYND domain containing 3)
- RPL13A (ribosomal protein L13a)
- PRKN (parkin RBR E3 ubiquitin protein ligase)
- RPL18 (ribosomal protein L18)
- UQCRB (ubiquinol-cytochrome c reductase binding protein)
- S100A10 (S100 calcium binding protein A10)
- VIM (vimentin)
- EIF5B (eukaryotic translation initiation factor 5B)
- HMGB1 (high mobility group box 1)
- RPL30 (ribosomal protein L30)
- PRDX1 (peroxiredoxin 1)
- RPL32 (ribosomal protein L32)
- RPS5 (ribosomal protein S5)
- RPS2 (ribosomal protein S2)
- SRGN (serglycin)
- CADM2 (cell adhesion molecule 2)
- RPL8 (ribosomal protein L8)
- ANK3 (ankyrin 3)
- RPS10 (ribosomal protein S10)
- ISG15 (ISG15 ubiquitin like modifier)
- RPS28 (ribosomal protein S28)
- LSAMP (limbic system associated membrane protein)
- ANTXR1 (ANTXR cell adhesion molecule 1)
- RPS11 (ribosomal protein S11)
- MGST1 (microsomal glutathione S-transferase 1)
- DNAH14 (dynein axonemal heavy chain 14)
- S100A6 (S100 calcium binding protein A6)
- RPS15 (ribosomal protein S15)
- PLCB1 (phospholipase C beta 1)
- P3H2 (prolyl 3-hydroxylase 2)
- LUC7L3 (LUC7 like 3 pre-mRNA splicing factor)
- SLC7A11 (solute carrier family 7 member 11)
- SLF1 (SMC5/6 complex localization factor 1)
- ADARB2 (adenosine deaminase RNA specific B2 (inactive))
- PALLD (palladin, cytoskeletal associated protein)
- COX4I1 (cytochrome c oxidase subunit 4I1)
- PFN1 (profilin 1)
- TOMM7 (translocase of outer mitochondrial membrane 7)
- KIAA0825 (KIAA0825)
- NAP1L1 (nucleosome assembly protein 1 like 1)
- DHX9 (DExH-box helicase 9)
- RPL27A (ribosomal protein L27a)
- NT5C2 (5'-nucleotidase, cytosolic II)
